Gene set: RPS6KA2 knockdown 96h PC3
Species: Homo sapiens
Database: Enrichr library L1000 Kinase and GPCR Perturbations
Set type: genes differentially expressed after knockdown, knockout, mutation or overexpression of the named gene
Resource: https://clue.io/

Up-regulated or higher (300):
PWAR5, PPP1R11, SYNE1, ABCG5, MYL7, DNPEP, PHF7, FAM120C, ANTKMT, SFTPB, CACTIN, FBXO38, ADCY10, GCHFR, HROB, RNLS, ABL2, FUT2, STEEP1, THOC6, RAPSN, NHERF1, DENND5B, RPL37, KLHL21,
TCF4, YAP1, KRTAP1-3, INHBE, LRPAP1, ADARB2, SLC35E2A, PSG1, CLN8, FBXO11, PELP1, H2AC4, FOXL2, TEX12, GRIA4, VHL, PIGC, PPARA, GRIK1, ZNF175, CD3G, SEMA3D, MED25, CFAP70, EEF2,
PLA2G3, NGB, MAD1L1, ZMYM3, PIN4, HSD3B1, CEP152, SNRPN, KCNK13, VPS26C, PPFIA3, PNPLA4, CHD2, AKAP6, NIPBL, GNRH1, ALMS1, CXCR6, ATXN3L, MEP1B, RPL13P5, TRIM58, CCDC92, TPT1, NDUFAF5,
NRDE2, PAQR4, MAP2K5, HAAO, PBLD, ARMC6, PRKCA, MYRIP, MTRF1L, SH2D1A, SPATA31C2, KIR3DL1, CCDC25, KEAP1, MAP1A, C22orf31, IL5RA, OR11A1, FLJ13224, TRMT9B, HYDIN, C3orf18, ATRAID, LUC7L3, PFKL,
TBX4, GPR85, GCM1, NPPB, SLC12A6, ETV6, RORB, LCN1, LTB, LRRC49, SPAG6, ALX4, PLS1, EEF1G, PEX11A, E2F2, DLG2, SSH1, STAB2, LOC100093698, CNTNAP3B, KIR2DS4, RAC1, ATP6V1H, SMR3A,
ABHD6, ZNF224, KNL1, PCYT1B, LOC647070, NECTIN2, ACOX1, OMG, CDK13, UPF3A, LINC01711, CCN3, NXF2, DOCK5, TCP10L3, KCND3, GABPB1-IT1, MIA2, PRRC2A, DDI2, IMPG2, CNOT4, AOC2, GADD45B, SIAH1,
TKFC, PCDH11Y, RIMS2, LINC02249, SETD6, ZNF407, LOC202181, NKX2-5, TAF7L, PITPNA, LCT, ID2B, NFIL3, PHLPP1, ZNF408, B3GALT2, LILRB5, HSD17B7, ABCC8, XCR1, IDS, NOL10, PCSK5, ANKRD55, MAGEB4,
EIF3F, CERK, ATP1A2, MAGIX, STX1A, TAF6L, ATXN3, ZNF629, GP6, GRB10, SLC16A3, PPP4R4, CD151, OR7E24, SV2B, SH2B1, ZNF573, TNFAIP6, NSD3, MED16, SCAF4, ELAC1, SLC2A1, BICDL1, TMEM50A,
OSGIN1, KLHL11, CLDN15, NDUFAF7, EIF1AY, ASH1L, PRB3, DLX4, GIP, KCNK12, CTRL, RANBP2, DKKL1, PRF1, RGS12, MECP2, PTPN14, IL5, ADRB1, PIK3IP1, MYO7A, KBTBD2, DNAJC28, ASPHD1, SMG7,
CATSPERZ, ZFP69B, PLCL2, SPP1, NPHP1, ZFTRAF1, ZNF280B, SPTLC3, MYL12B, HOXA5, HACL2, ZNF350, PRB1, ADIPOR2, IL12RB1, CNMD, HTR7, FLJ21369, PPP1R3A, NBR2, DLGAP1, RTL8A, TMEM80, PORCN, ADAM22,
H1-1, HHAT, LSAMP, TTTY15, LOC100287590, LRAT, S100G, CGGBP1, PCDHGA9, WDR25, USP7, RPL7, VAC14, IVD, SIGLEC8, ZNF667, MUC1, HPS5, H2AJ, IFT54, ARMC7, RNF167, RAB7A, ARID5B, SPATA1,
CNNM1, H2BC17, ANKRD12, IFIH1, CFHR5, ANKRD10, EPS8L1, SUV39H2, FDXR, NENF, GSC2, ADRA1D, SLCO1C1, APC, HEXIM1, YEATS4, DHX16, GDF5, SEMA7A, ACKR5, PRKCE, WSCD2, TMEM127, PRKAA2, KIR3DL3

Down-regulated or lower (300):
ACACA, ADAM18, ADAMTS13, AHSP, AMELY, AOC4P, APBB1, APEX1, APOBEC3A, ARSF, ASB1, ASF1B, ASMT, ASMTL-AS1, ATF2, ATF7, ATP5F1C, ATP5IF1, AVPR1B, B9D2, BABAM1, BIRC5, BMP6, BOK, C1QBP,
C2CD5, CA5BP1, CARS1, CARTPT, CAV3, CCDC70, CCDC82, CCDC9, CCR6, CD300C, CDC45, CDC5L, CDH22, CDK5R1, CEACAM3, CFAP410, CFAP74, CHRNA10, CHST10, CISD1, CITED1, CLDN11, CLIC4, CLTA, CNOT8,
COPA, COX5B, CRCP, CROCCP3, CSTF2T, CTAGE1, CTPS2, CWF19L1, DAPK2, DEPP1, DERA, DGCR5, DHX15, DNAJA3, DNM1, DYNC1I2, ECE2, EEF1A1, EEF1E1, EFHC1, ERCC8, ESRRB, EWSR1, EXD3, FAM174B,
FANCA, FANCI, FASLG, FASTK, FAT1, FBL, FBXW11, FFAR3, FIP1L1, FRS3, FUT7, FZR1, GABARAPL2, GABRG3, GDF2, GDNF, GFER, GFI1B, GGA2, GGTLC1, GHRHR, GLI1, GNPDA1, GP2, GPATCH4,
GPD2, GPR45, GSK3A, GSTT4, GUCA1B, GUSB, H1-6, H2BC4, HAP1, HBQ1, HEXA-AS1, HK3, HLA-DMB, HLA-F-AS1, HMGCS1, HOXA3, HOXB3, HOXC6, HS2ST1, HTR1A, HUNK, ICA1, IFNA10, IFNA7, IGHMBP2,
IGLV6-57, IKZF4, IL17RC, IL2, IL20RA, IL36G, IL9, IMPDH1, INVS, IQSEC3, KANK3, KCNA4, KCNC2, KCNK7, KIF1C, KL, KLF1, KLF8, KLHL1, KRIT1, KSR1, LHB, LINC00472, LINC01558, LMX1B,
LOC100131298, LOC100506571, LOC389906, LOC400084, LONP1, LYPLA2, LYPLA2P1, MAD2L1, MAGEB3, MAPK11, MAPRE3, MCC, MCM6, MEX3D, MLN, MPZL1, MRPS2, MSX2, MTNR1B, MUC3A, MYF6, MYH6, MYNN, NAGLU, NARS2,
NCAPH2, NEK2, NKAIN1, NOC2L, NOP2, NR2F1, NUP188, OCEL1, OCLM, OR12D3, OR2H2, OR7A17, OSBP2, P2RY6, PACC1, PAICS, PDCD6IP, PDE10A, PDE8A, PDGFRA, PDHB, PDX1, PEBP1, PGK2, PHOX2B,
PI4KB, PIWIL1, PLAGL2, POLRMT, POU6F1, PPIAL4A, PPIL2, PRKACG, PRM1, PRRC2B, PRSS8, PSMB2, PSMD5, PSME2, PVT1, PYCARD, RAD50, REXO4, RHO, RNF32, RPA2, RPIA, RPL13A, RPL19, RPL23A,
RPL27, RPL30, RPL39, RPL41, RPS12, RPS29, RSL24D1, SCARB2, SCLY, SCNN1G, SDHB, SEC14L2, SEMA4F, SENP6, SLC18A1, SLC26A10P, SLC29A2, SLC35A1, SLC5A1, SNRNP27, SOX14, SPRY4, SPTB, SPTLC1, SRP72,
SSTR1, SYP, SYT5, TAF9, TAL1, TAS2R7, TBC1D13, TBC1D9, TEX28, TFPI2, TIMELESS, TIMM9, TMC6, TMC7, TMEM143, TMEM161A, TMEM238L, TMPRSS5, TNK2, TOLLIP, TP53AIP1, TPT1P8, TRANK1, TRIB3, TSR1,
TTC22, TTC9, TTLL3, TUB, TUBA8, TXN2, UBE2N, UBXN1, UNC45A, VPS28, WNT8B, WRNIP1, YPEL1, ZBP1, ZBTB24, ZBTB7B, ZKSCAN1, ZNF180, ZNF202, ZNF215, ZNF221, ZNF276, ZNF3, ZNF430, ZNF507
